MIF DEPLETION human GSE10241 sample 122
Homo sapiens, Enrichr library Gene Perturbations from GEO

Study: GSE10241
Set type: genes differentially expressed after knockdown, knockout, mutation or overexpression of the named gene
Resource: http://www.ncbi.nlm.nih.gov/geo/

Up-regulated or higher (298):
ACOT13, ACTA2, ADAMTS1, ADCY3, ADGRL2, ADORA1, AGO2, AIF1L, AK3, AKAP8L, AKR7A2, AQP5, ARHGDIA, ARID3C, ARRDC3, ASF1B, ATAD2, ATP6AP1, ATP6V0A1, ATXN2, AVPI1, BASP1, BBLN, BIN3-IT1, BLOC1S1,
BTBD2, BUB3, C3orf36, CADM1, CALB1, CALM3, CALY, CAMLG, CCDC88A, CCDC92, CCND2, CCND3, CCNI, CD70, CD81, CDC25B, CDC42EP4, CDCA5, CDCA7L, CDKN1B, CDT1, CENPB, CES5A, CFAP251, CHKA,
CITED4, CKB, CLCN7, CNFN, CNN1, COL5A1, COPS9, COX17, COX6C, CPNE1, CPSF1, CRKL, CRYBB2, CTDSP2, CTSD, CYBA, CYFIP2, DAZAP2, DCTN2, DDIT4, DEFB118, DLEU7, DMRTB1, DPYSL2, DTYMK,
ECH1, EEF2, EFEMP2, EIF2S3, EIF3D, EIF3E, EIF3F, EIF3L, EIF4A2, EIF4B, ELOB, EPB41L3, EWSR1, EXOC3L4, FAAH, FAAP100, FADS1, FAF2, FAM184B, FAM53C, FAM9C, FBXO21, FBXO36, FBXO5, FLOT2,
FOXD1, GABRG2, GAPDH, GLO1, GNA11, GNS, GOLM2, GPALPP1, GSTA3, GTF3C5, HADH, HCAR2, HDAC1, HEMK2, HES4, HGS, HSBP1, HTRA1, ID1, ID3, IER5, IFI6, IGFBP7, IL1B, IL2RG,
IMPDH2, INPPL1, INSC, ITCH, ITM2C, JMJD8, KAT6A, KIAA2013, KLHL20, KLHL22, KYAT3, LAMP1, LARGE-AS1, LCE3B, LCN12, LGALS1, LITAF, LMO4, MALAT1, MARCHF9, MARCKS, MAT2A, MC2R, MCM7, MIDN,
MIR205HG, MRPS17, MSANTD2, MTCH1, MYH9, MYL6B, NAA38, NCKAP1, NECTIN3-AS1, NME3, NOC3L, NOP53, NPC2, NREP, NSUN7, NUCB1, NUP205, NUP62, NUSAP1, OR10J5, OR2T1, OR5D14, P4HB, PABPC1, PAQR4,
PCBP2, PCLAF, PDGFD, PGRMC1, PHRF1, PIK3R2, PITPNB, PLA1A, PLEKHS1, POLE, POLR2A, PRC1, PRDX5, PRH2, PRKAR1A, PRPF8, PSAP, PSMB3, PTMS, PTOV1, PTTG1IP, QTMAN, RAB6B, RAD21, RALGDS,
RASL11B, RBMX, RBP4, RFPL1, RHOU, RING1, RNA28S5, RNASEK, ROMO1, RPL12, RPL13A, RPL13AP3, RPL19, RPL22, RPL26, RPL27, RPL39, RPRM, RPS13, RPS20, RPS27, RPS29, RPS8, RPS9, RRAGD,
RRM1, RUSC1, RXRA, S100A4, S100B, SDHAF2, SF3B2, SH3PXD2A, SLC35B2, SLC37A4, SLIT2, SLIT3, SMTN, SNAPC4, SPAG6, SPECC1, SRSF2, SRSF6, SSBP3, SSU72, STMN3, STX12, TBL2, TCEAL7, TCEAL9,
TECPR2, TECR, TEFM, TGFB1I1, TIMELESS, TIMP1, TMBIM4, TMBIM6, TMEM109, TMEM179B, TMEM230, TMEM97, TMSB15A, TNFRSF8, TNK2, TNNT1, TOB1, TOP2A, TPM3P9, TPP1, TRANK1, TRMT11, TRRAP, TTC23L, TUBB2B,
TUG1, TUSC2, TXNIP, TYK2, UBA1, UBC, UBR4, UMPS, VAMP5, VDAC3, VTI1A, WDR59, WDR6, WSCD1, YBX3P1, YWHAH, ZFP91, ZMAT3, ZNF17, ZNF358, ZNF428, ZNF581, ZNF700

Down-regulated or lower (302):
MALSU1, ANXA2, UCHL3, COL3A1, FMO3, ANGPTL8, RPS5, H4C3, MRPL20, CHCHD10, LMNB2, CYB5B, STIP1, MEA1, SNRPA1, CD40, APRT, HEATR5B, LASP1, ATP5F1C, RACK1, LPAR6, SLC7A5, KRT18, MRTO4,
ILF2, NUDT17, MAP1A, UQCRFS1, ANXA1, BANF2, CACFD1, RPS15, VWCE, PDCL3, DAD1, TNFRSF1B, RPF2, CFL1, GADD45B, PRICKLE4, POMP, EIF2B1, RANBP1, DERL2, SERF1B, PPP1R14B, GEMIN6, RRP7A, LSM7,
TPI1, SNRPG, HSP90AA1, OR13G1, NHP2, TPM3, OR4P4, PSMD10, GTPBP4, REXO2, SNRPF, NHLH2, MANF, PFDN6, CCN1, BRIX1, ACTR10, MYPN, ACAT2, CORO6, MRPL54, PSAT1, NIP7, RPL6, HSP90B1,
TOMM22, RPS6, MRPS15, LRRC25, HNRNPM, PRDX1, DBX1, LOC100507642, IMP3, IGHMBP2, MRPL41, EXOSC5, ADM, RAB30, CWC15, PARP1, CLEC17A, SCD, POP4, KRT17, ELAC1, COX5A, ETFA, NME2, MRPS23,
MRPS18C, TSR2, PARL, LINC01089, SF3B5, SOD1, TMEM141, SSTR2, COX16, POLR2G, C19orf53, LPL, XYLT2, ATP5PB, CDC37, PRDX4, POLR2I, PSMB5, POLD2, BUD23, NOPCHAP1, B4GALT3, PSMC6, MED10, TNFRSF12A,
AHSA1, MYL12B, POLR2H, GAL, TIMM23, PDCD2L, TMEM216, MDH1, FAM180B, FAM227B, PSMD8, CBR1, DUSP16, CDKL3, ADISSP, DENND2C, EIF4E2, LDHB, MAPK13, NIPAL1, SPDYE3, SRM, UQCRHL, HSD17B12, ZNF593,
TUBB2A, RAN, BAZ1B, SDF2L1, TRAP1, TXNDC17, ACKR2, DNAJC8, NIT2, PRELID1, EIF3I, STOML2, RPL38, TMEM237, RPS27L, SNRPB2, MRPL12, CARHSP1, PPIB, B9D1, DDX21, EEF1E1, C1QBP, GIGYF2, RNF181,
MYL12A, NAT10, SENP8, NDUFAF2, ZMAT2, IER3, CCN2, AP3S1, COPS4, TBCCD1, KRTAP19-3, RPA3, OR1D2, PSMB10, NME1, SLC13A1, TAC1, CCDC144NL, MRPL37, TRIM46, COA4, MRPL21, PLAGL1, EXOSC6, RPL36AL,
SLC35B1, TSPAN15, COX5B, CPOX, GSTP1, COX4I1, GALC, TPM1, ZNF574, GTF3A, PSMA3, ATP5MC1, GPR15LG, TAGLN2, PALMD, DYSF, RPS11, PPP1CA, LHCGR, AHCY, DRAP1, NDST4, CRLS1, CCT8, HACL1,
BCYRN1, RABEPK, CLEC2D, F11, MPHOSPH8, RMDN2, PIGZ, IL11, NOP16, PARK7, GSTA4, EXOSC3, HSPA1B, TAF5L, AS3MT, RPS10, PM20D2, CLUH, TMEM205, TBCA, MRPL22, BOLA2B, IMP4, RUVBL2, CNIH4,
NT5C3B, CPXCR1, ZNRD2, FN3K, POLE4, CKS1B, MRPL3, CCT2, PRMT1, ODC1, TUBA1C, PNPO, AIMP2, DNAJA1, TFAM, GRPEL1, SUGCT, NDUFA11, DDT, TARS1, EEF2K, SF3B6, TOMM40, EID3, SFT2D1,
TMA7, CCT7, H2AZ1, PSMA1, HSPH1, STK16, TLCD4, MRPS22, SDHB, OR9G9, METTL5, CLNS1A, PORCN, ACTR2, ACTG1, MIF, POLR2F, DMAC2, TXN, PDCD5, C5orf15, SELENOM, SLIRP, UBE2NL, RPL29,
FAU, NSA2
